Gene list: LJP009 PC3 24H-dasatinib-0.37
Species: Homo sapiens
Database: Enrichr library LINCS L1000 Chem Pert
Set type: genes differentially expressed after treatment with a drug or compound
Resource: https://clue.io/

Up-regulated or higher (50):
ADAM28, AGR2, APOD, AQP1, AZGP1, BASP1, C5, CDKN1C, COL4A5, CX3CR1, DUSP4, DUSP6, DYNLT3, ETV1, GATA3, GPATCH8, GUCY1A1, IGFBP2, IRS2, ISG20, KCNK3, KRT19, MAGED2, MAP3K5, MAP7,
MUC5B, MYH10, NBPF10, NET1, PERP, RASA1, RSRP1, SCG5, SEL1L3, SF1, SFRP1, SIK1, SLC26A2, SPRY4, TCIM, TCN1, TFF1, TNFRSF21, TOB1, TPD52, TSPAN8, TXNIP, VNN1, WIPI1, XIST

Down-regulated or lower (43):
- LOX (lysyl oxidase)
- CCN1 (cellular communication network factor 1)
- WNT5A (Wnt family member 5A)
- MICU2 (mitochondrial calcium uptake 2)
- EREG (epiregulin)
- ALDH1A3 (aldehyde dehydrogenase 1 family member A3)
- MRPL57 (mitochondrial ribosomal protein L57)
- SMAD3 (SMAD family member 3)
- GALNT1 (polypeptide N-acetylgalactosaminyltransferase 1)
- TFRC (transferrin receptor)
- HBB (hemoglobin subunit beta)
- PLOD2 (procollagen-lysine,2-oxoglutarate 5-dioxygenase 2)
- TUBB4B (tubulin beta 4B class IVb)
- CD9 (CD9 molecule)
- CENPU (centromere protein U)
- ME2 (malic enzyme 2)
- IGFBP3 (insulin like growth factor binding protein 3)
- RFC3 (replication factor C subunit 3)
- STMN1 (stathmin 1)
- PSMB8 (proteasome 20S subunit beta 8)
- STC2 (stanniocalcin 2)
- GPRC5A (G protein-coupled receptor class C group 5 member A)
- ZMYM2 (zinc finger MYM-type containing 2)
- FGFR2 (fibroblast growth factor receptor 2)
- COMP (cartilage oligomeric matrix protein)
- ZBTB18 (zinc finger and BTB domain containing 18)
- RAD51AP1 (RAD51 associated protein 1)
- RPL38 (ribosomal protein L38)
- SERPINE1 (serpin family E member 1)
- LTF (lactotransferrin)
- EFEMP1 (EGF-like fibulin extracellular matrix protein 1)
- NMU (neuromedin U)
- IGL (immunoglobulin lambda locus)
- FOS (Fos proto-oncogene, AP-1 transcription factor subunit)
- MT1E (metallothionein 1E)
- POLE2 (DNA polymerase epsilon 2, accessory subunit)
- TGFBI (transforming growth factor beta induced)
- EGLN3 (egl-9 family hypoxia inducible factor 3)
- PLN (phospholamban)
- TNFAIP6 (TNF alpha induced protein 6)
- EMP1 (epithelial membrane protein 1)
- POLR2I (RNA polymerase II subunit I)
- MMP12 (matrix metallopeptidase 12)
